# cyclophosphamide homo sapiens gpl8300 gse7114 chdir

Organism: Homo sapiens
Source: Enrichr library Drug Perturbations from GEO 2014
Set type: genes differentially expressed after treatment with a drug or compound
Resource: http://www.ncbi.nlm.nih.gov/geo/

Up-regulated or higher (680):
LAPTM5, PPID, PCGF2, POU4F1, GATA2, DYNLT1, RBMS1, SF3B2, GSE1, RCN1, CAP1, PWP1, SLC25A6, DPYSL2, NMT2, COX5B, LAMP2, DOK1, SEL1L3, PFN2, GLO1, IGSF3, EFNA4, RPL18, RTN2,
RPS9, NONO, GATA1, ANXA2P3, RPL14, COPA, OXSR1, RAB32, SNRPA1, RPL15, TPSB2, PFDN5, TAGLN2, ZMIZ1, MECOM, WAS, DIAPH1, RAB8A, UBE2D3, AHNAK, CAPN1, CLIC4, MTHFD1, TMSB10, BLVRA,
YES1, UBAC1, ASCL2, SSR4, TM9SF2, CPVL, TBCA, ZHX2, PUM1, RNH1, RPS6, GUSB, SPOP, PMP22, AIMP2, EEF2, HHEX, KLF1, CAD, STAU1, DDAH2, PPIP5K2, AARS1, SERPINB6, TRIM28,
SPARC, GJA1, PSME1, SNRPE, HNRNPDL, EIF5, NMI, ALDH3A1, AFG3L1P, CCNI, S100A13, PCCB, PICALM, IFITM3, FNBP1, PAICS, TNFSF10, EIF1, ACTN1, GUCY1B1, SUMO2, TRIM44, RPL29P11, KIF14, SV2A,
HNRNPUL1, TBCE, PHB2, ASAH1, WARS1, CFDP1, CBX6, AUH, CAMK2G, SPTSSA, FBXO7, UPF3A, PSIP1, STAR, EPS8, TUBA1A, CYCS, SRSF6, ATP5F1C, BLVRB, IPO7, PTK2, TSPAN5, RPL3, EEF1A1,
MAN2A1, ETV5, GDI2, SUMO3, TMSB15B, IER2, RPL13, SNORA21, STOML2, CD164, GRSF1, ACTG1, BTF3, ARHGDIB, DOCK2, CRISP1, KHSRP, SLC25A46, TGFB1, IL2RA, RPL13AP5, RPS16, MSH6, LDHB, CSNK1A1,
MAOA, ALDH9A1, SULT1A1, RUVBL1, IRF5, HMGN3, RPS14, SREBF1, S100A4, MAGED1, ERG, VOPP1, LAPTM4A, ATP1B3, CTNND1, RAB31, TAF7, PAX6, GUSBP11, AP1B1, ACADM, JUND, DHRS3, GMPS, RPS26,
RHOC, KIFC3, PABPC4, RECQL, CTSH, CCNG1, NIPSNAP1, SNRPD2, ATP12A, HNRNPK, FAF2, WWC1, ZNRD2, CTSL, PNPLA2, TLK1, ATP2A2, FAM21D, PSMD6, TK1, ATP6V1E1, NDUFB8, RPS17, FLOT1, FAU,
RAB11A, SOX4, BHLHE40, C4orf46, TEK, EMP3, PALM2AKAP2, SEPTIN11, DYRK3, CRA, APEX1, KDELR1, BUB3, ITPK1, CFHR1, RPS21, KLF9, OAT, RPL9, G3BP1, DSTN, STXBP1, MYL12B, IK, WDR1,
RPS29, CBS, PTP4A2, MFN2, UQCRFS1, TPT1, RO60, XPO6, MYL12A, PFKP, FCGR2A, HES1, ARHGAP1, CLCN5, AHCYL1, TAB2, ADA, VDAC1, UBXN8, RSL1D1, GYPC, RPS28, TUBBP2, PSMB9, PSMA6,
SPINT2, ZNF175, CAPZB, ATP6V1A, MYB, ADD3, FLNA, EIF3F, ARHGEF6, MEST, EIF4A2, BTK, UBE2S, IFITM1, SYPL1, FKBP2, ALDH2, MEF2C, CD33, ATIC, EPS15, CCNH, AURKB, LTA4H, RPL37A,
TAL1, HLA-E, FSCN1, RAP1B, ARL2BP, HSPA8, RPL36AL, PGRMC1, DZIP1, TOMM70, ASMTL, UBE2G2, RPS2, SLC39A14, EIF3K, RPL11, LARP1, DYNC2LI1, MT1F, KAZN, UROD, PSME2, NPM1, MT1A, ENTPD6,
RPLP0, ITM2B, CAMP, RPS23, ID1, RPL27, USP14, THUMPD1, CLEC11A, IDI1, ARRB2, PA2G4, UST, RPL28, CCT7, VASP, TUBB4B, PSPH, EIF3D, CDKN1C, PALLD, RPS18, ADAMTS3, EIF1AX, ICAM2,
BACH1, EEF1G, EED, ANGPT1, ACOT13, MT1P3, HCLS1, TOP1, SEPTIN2, ITGA5, SOCS2, IFITM2, CTNNA1, HMMR, HDGF, AKR1A1, RPL10, IFIT3, LMNB2, IDH2, SLC7A1, ADGRB2, GATD3, GMPR, MAGED2,
BCAT1, NFATC3, SOD1, NUCB1, RPL5, CACNA1E, TUSC2, LGALS1, RRAS2, TNNT1, CHD4, ZNF146, HNRNPA1, BST2, RACK1, ASS1, NFE2, RBM14, UCP2, SARS1, ERCC1, ALDH1A1, GRHPR, MT1E, GLB1,
EIF2AK2, DUSP11, DDC, MYH9, LPCAT1, H1-0, LSM2, MAPK1IP1L, RPS10, YWHAQ, TSC22D1, S1PR3, RPS8, TCEAL4, ATP2A3, VAPA, DHRS7, ACOT1, CD48, RXYLT1, HOXB7, PLTP, MDK, SEPTIN7, ZMYND8,
SLC2A3, RPL12, POLR2A, NACA, SRSF3, CLTA, MCM7, SLC25A3, RPS27, DUSP7, TPX2, RPL41, VDAC3, TIMP1, RPS4X, PRKD2, TRAK2, ATP5PO, TFRC, LAPTM4B, STAM, SH2D2A, TAX1BP3, GNG12, EEF1B2,
HTRA2, PPP2R1A, IFI44, FYN, RPL31, CCT8, STEAP1, CLTB, KATNB1, MT1B, FIBP, KIF2C, ARF3, SNRPF, PSMC5, COX7A2L, LASP1, TOP2B, SRPX, CLIC1, PHLDA2, ATP6V0E1, PPM1H, CD37, LSM7,
STAT1, ADD1, SPNS1, PHGDH, RPS19, TMF1, SLC35E2B, PHF21A, HDAC3, SRI, CTDSP2, BCHE, TBC1D9, SDHB, HADHB, RUVBL2, HPRT1, RPL35, LOC643634, ACTL6A, FKBP4, GPX4, LOC730004, RPL17, SRRM1,
HPCAL1, RPL38, IDH3B, TMBIM6, BAIAP2, PTTG1, TOP1P2, DLC1, RUNDC3B, METAP1, CD53, SULT1A4, PSMB1, WASF1, APOA2, LRRN2, IDH1, RPS15A, CCNB1, MORF4L2, USP33, RTCB, COX7A2, NAE1, ELOB,
EBNA1BP2, RPL32, ANXA7, MAP4, CKB, COL2A1, TPST2, DRG1, CASP3, ITGA2B, NTRK1, MYH10, FCGRT, MARCKSL1, TNIP1, VIM, ENG, NDUFA2, TXN, AKR1B1, NUP62, PARP1, XBP1, SLC39A8, ABL1,
NQO2, HDLBP, GSTM3, GLRB, GRK3, CD8B, PARVB, ID2B, EIF3I, PPP1R26, CRADD, LCP2, EEF1A2, HSP90AA1, PEA15, ETHE1, FAM8A1, TMEM147, TFDP2, SDC1, COPS6, SLC27A2, JAM3, RABGGTB, ADH5,
CNPY2, STOM, ATXN2L, FEN1, NAA10, TTC1, GMFG, HMGA1, GORASP2, CCND2, NCKAP1, TSC22D3, EZH2, SOCS1, CLINT1, TUFM, PIM1, SEPTIN8, KPNA3, RPL10A, REEP2, SEPTIN6, ATP1B1, GNS, FTH1,
PCMT1, EIF2B2, RPL22, STAT5A, CREB3L2, NPC2, LEPROT, RAB13, QPRT, TOMM20, APOL1, AP1G2, RPS15, JAK1, TMEM59, UBE2N, PPM1G, TYRO3, ELMO1, KRT10, PGAP4, RAPGEF2, ALDH5A1, FUCA1, ALG8,
RPS12, IGLL1, LOC100128836, ID3, CALR, UBE2L6, RPL27A, MAP1LC3B, RYBP, RBPMS, SERPINB1, NEDD4, MARCKS, GSTO1, VGLL4, NRIP1, RALB, CCT3, ARHGEF2, YBX3, TYMS, RSAD2, PPT1, PRDX1, PPP2CB,
GCAT, RPL34, CLIC2, PBX1, CTSO, TRIM16, PRKCB, NUP93, HOXC6, MAPKAPK3, RPL4, RPL36A, PJA2, TBXAS1, PDE4DIP, SIGLEC6, PDLIM1, IL1B, PTTG1IP, SET, RPL24, CDV3, MPP1, PHB1, SNRPB2,
GARS1, LOC653566, ILF2, ESD, IER3, MYL6, NOP16, TUBB, CFH, XRCC5, SERPINH1, ZFP36L2, UQCRC2, GSTM4, HSP90AB1, ENO2, DUSP6, POLR2I, RPS11, ELOVL5, MFGE8, PFAS, MT1H, APOBEC3B, ERCC8,
DNAJB6, TUBA4A, ALDH4A1, HSBP1, ACSM3

Study: GSE7114
